Organism: Homo sapiens
Source: Enrichr library LINCS L1000 Chem Pert
Set type: genes differentially expressed after treatment with a drug or compound
Resource: https://clue.io/

Up-regulated or higher (60):
ENTREP3, SPPL2B, CNOT6, MNAT1, HNRNPA3, KCNJ5, JUN, PPIC, C5, PRKAG2, LAMC3, KIAA0509, CACNA2D2, GRIK1, KIAA0513, NABP1, ADGRE5, MARS1, CLINT1, LGALS4, MLEC, PPP2R5D, IL16, ITPR1, LMO4,
APOBR, MSX1, ADCY9, ATP2A3, DKFZP434A062, TANC2, LDHC, EAF2, ERBB3, UBR7, NOTCH2, HAVCR1, RFX1, MRPL15, CWC25, GDI2, IL22RA1, CRTC3, ASRGL1, OSM, KBTBD11, CRIPT, GCLC, EPN2, GAR1,
FRMPD1, FRS3, IL13RA1, GYS1, AK2, BFSP1, ATF2, LDLRAP1, TPM1, PRPSAP2

Down-regulated or lower (48):
AAK1, ABCD3, ABHD5, ADAMTS2, ALX3, ARHGAP25, ARSD, ASAP3, ATF7IP, ATP6V0E2, ATP6V1E1, AURKA, BIRC5, CDC27, CENPC, CEP85, CFLAR, CLDN7, CNOT8, DHRS12, DLC1, DNAH17, DNAJC16, DNAJC4, DNTTIP2,
DOCK6, DPT, DRD1, DYRK1A, EIF4B, EML3, FAM120A, FASN, FPR3, HCG4B, HFE, HLF, HLTF, HSPH1, IGHM, IL6ST, KPLCE, MELK, PIP4K2C, PRKAR1B, RRN3, TIMM9, TSPAN4

Gene list: CPC014 A549 6H-mls-0435541.0001-10.0
